Atorvastatin-300 mg/kg in Corn Oil-Rat-Liver-0.25d
Rattus norvegicus, Enrichr library DrugMatrix

Set type: genes differentially expressed in rat or human cells and tissues after a compound
Resource: https://ntp.niehs.nih.gov/drugmatrix/

Up-regulated or higher (387):
A2m, Abcb11, Abcc2, Abcc6, Acadl, Acads, Acox1, Acsl1, Acss2, Acta2, Adamtsl4, Adra1b, Agt, Ahcy, Aif1, Ak3, Akr1c14, Akr1d1, Alcam, Amacr, Ang, Apcs, Apoa1, Araf, Arf4,
Arf5, Arg1, Asgr1, Asgr2, Aspg, Tat, Atp1b1, Atp5f1d, Atp5mc1, Atp5mc2, Atp5mf, Atp5pb, Atp5po, Avpr1a, Azgp1, Baat, Babam2, Bola1, Bsg, C1qa, C1qc, C3, C4bpb, C5h1orf210, C9,
Ca3, Ca5a, Calm2, Canx, Capn15, Cbs, Ccl6, Ccr5, Cd302, Cdh1, Cdk11bl1, Cdo1, Cela1, Ces1c, Cfi, Cfl1, Cib1, Cldn3, Clec4f, Clk4, Cltc, Clu, Col18a1, Col4a1, Copb2,
Copz1, Cox5a, Cox7b, Cpn1, Cpt1a, Cpt2, Creld2, Cstb, Ctsl, Ctss, Cxcl1, Cxhxorf38, Cyb5a, Cyp17a1, Cyp1a2, Cyp2c11, Cyp2c22, Cyp2c6, Cyp2e1, Cyp3a18, Cyp3a23-3a1, Cyp4f6, Cyp51, Dcxr, Degs1,
Dgat2, Dhdds, Dio1, Dmgdh, Dnajc3, Uox, Dohh, Dpp7, Dpyd, Dpys, Dsp, Ebp, Echs1, Eif2s1, Eif4a1, Enpp2, Ephx1, Ephx2, F5, Fabp1, Fabp7, Farsb, Fbp1, Fbxw5, Fdft1,
Fgb, Fh, Fkbp11, Fmo3, Fmo5, Ftcd, Fth1, Furin, Gabarap, Gamt, Gda, Gdi2, Ghdc, Gjb1, Gls2, Glyatl2, Gnmt, Gnpnat1, Gpm6a, Gsta2, H1f0, Hacl1, Havcr1, Herpud1, Hmga2,
Hmgcr, Hmgcs1, Hmgn1, Hprt1, Hsd17b12, Hsd17b2, Hsd3b7, Hspa5, Hspb3, Hspe1, Iah1, Ibsp, Icam1, Idh3g, Idi1, Igfbp2, Il1rap, Il6r, Immt, Insig2, Itih3, Itih4, Jade1, Jagn1, Jam2,
Kat2b, Katnbl1, Kdelr2, Khk, Klf9, Pnp, Kmt2b, Lcat, Lman1, LOC679725, Lrpprc, Lsm5, Lsr, Luc7l2, Macroh2a1, Manf, Map2k5, Marchf6, Masp2, Mat1a, Mbl1, Mfsd2a, Mgat1, Mlycd, Mpnd,
Mpst, Mrnip, Mrpl18, Mrpl43, Mrps5, Mrps7, Msmo1, Msrb1, Mst1, Mtarc2, Mtss1, Mvd, Mvk, Myd88, Myh9, Myo1b, Ndufa5, Ndufb10, Nedd4, Nedd8, Nherf1, Nit2, Nlrp6, Npm1, Nptxr,
Nr0b2, Nr1i2, Nrbp2, Nudt4, Nudt7, Nus1, Orm1, Os9, Otc, Ovca2, P4hb, Pah, Pck1, Pdia4, Pdia5, Pdk2, Peli1, Pemt, Perp, Pfkfb1, Pgam1, Pgap6, Pgcka1, Pgrmc1, Pigr,
Pkp2, Plbd2, Plg, Plpbp, Plpp2, Pnpla2, Pold4, Polg2, Pon1, Ppif, Ppm1f, Prdx4, Proc, Psma5, Psma6, Psmb3, Ptgis, Pts, Pttg1ip, Pxmp2, Pxmp4, Rab11a, Rab29, Rack1, Rai14,
Rapgef4, Rbm10, Rbm25l1, Rbm8a, Rbp1, Rcl1, Rdh16, Retreg1, Retsat, RGD1564906, RGD1565157, Rida, Rnf5, Rpl10, Rpl10a, Rpl18, Rpl29, Rpl6, Rps10, Rps15, Rps17, Rps19, Rps3a, Rps6, Rps8,
Rpsa, Rrbp1, Rrp7a, S100b, Sar1b, Scarb1, Sdf2l1, Sds, Sec11a, Sec11c, Sec23b, Selenbp1, Selenow, Sephs2, Serpina11, Serpina3c, Serpina3m, Serpina3n, Serpind1, Serping1, Slc10a1, Slc22a7, Slc25a10, Slc25a20, Slc25a3,
Slc27a2, Slc2a2, Slc37a4, Slc66a2, Slc6a13, Slc7a9, Slco1a1, Smad5, Smim7, Snrpel1, Sod1, Sparc, Spcs3, Spon2, Sqor, Srd5a1, Srm, Srsf11, Stap2, Stat2, Stat3, Steap3, Sult1a1, Sult1b1, Sult1e1,
Sult2a1, Tacr1, Tarbp2, Tfrc, Timm10, Timm13, Timm8a1, Tln2, Tmed2, Tmed9, Tmem126a, Tmem14c, Tmem97, Tns1, Tp53i13, Tprg1l, Trir, Tyrobp, Ube2b, Ubxn6, Ugt2b15, Unc5a, Ung, Upb1, Uqcrh,
Urah, Urod, Use1, Uso1, Usp2, Vdac3, Vps51, Vtn, Wdr12, Xirp1, Yipf5, Zfp354a

Down-regulated or lower (213):
Acaa1b, Aifm1, Bzw1, Adh1c, Klkb1, Gstt3, Tst, Dnase1l3, Rnase4, Carhsp1, Mag, Wfdc2, Nr1h3, Rpl12, Apoc1, Cul3, Psmd2, Decr1, Stac3, LOC120102456, Nipsnap3a, Cdc50a, Zfand6, C13h1orf115, Gars1,
Acox2, Mxd4, Tmem176a, Rps11, Skap2, Tubb4b, Tsc22d1, Ugp2, Dhrs3, Hadhb, Znrf1, Comt, Pecr, Atp5f1c, Cp, Erlin1, Acat1, Ppp1r3c, Tcea3, Nnt, Ldhal1, Ndufb5, Rnls, Polr2f, Adora3,
LOC302085, Tbca, Sdf4, Alas2, Mrpl30, Tmem256, Akr7a3, Nr1h4, Popdc2, Bnip3l, Depp1, Rnf10, Grhpr, Hadh, Tmem205, St3gal6, Id2, Plekhb1, Cth, Snx2, Park7, Sdhb, Sert1, Rnf128, Eef1g,
Uqcrc2, Pklr, Apoe, Ndufb7, Hnrnpm, Bckdhb, Nme3, Nrep, Acadvl, Ammecr1l, Tpt1, Cisd1, Rpl23, Cops9, Haao, Naxd, Stbd1, Psme2, Bkgd, Fetub, Fads1, Cyp8b1, Apoa2, Atp6v0b, Mgmt,
Fez2, Crot, Stmp1, Slc16a1, Pcbp1, Cdv3l1, Mpc1, Cmbl, Kctd6, F10, Adprs, Atp5f1a, Pyroxd2, Tmem150a, Ei24, Lhpp, Cpeb4, Selenop, Apoa5, Ankrd13c, Gck, Ubqln1, Psmb7, Dnaaf9, Gsta3,
Nlgn2, Echdc2, Ugdh, Arrdc1, Ddc, Srsf5, Mrps33, Cyp7a1, Enpp3, Pdia3, Isca2, Mif, Cideb, Selenof, Sars1, Ndfip1, Serp1, Abat, Hrg, Pgrmc2, HSD3B, Hhex, Pkig, Gc, Aox1,
Etfb, Hao2, Prdx1, Hp, Sdc2, Chmp5, G0s2, Prph, Sdcbp, Rpl32, Gbe1, Sfr1, Aldh6a1, Phb2, Ldha, LOC120101643, Adss2, Churc1, Osgin1, Nfe2l2, Cxcl12, Amfr, As3mt, Aldh3a2, Akr1a1,
SULT1C1, Slc19a2, Banf1, Slc25a30, Acsl4, Dram2, Mrpl16, Arhgef19, Ndufaf8, Dhrs1, Slpi, Acly, Atp5mc3, Pnrc1, Creg1, Ppa1, Zfp36l1, Hibadh, Adhfe1, Emc2, Cox7a2l, Ctsf, Snw1, Rarres2, Pmvk,
Lrp1, Cavin3, Tmem135, Ndufb11, Clpx, Eif5, Lypla1, Cyp2a2, Slc22a18, Adtrp, Alb, Hspa8, Txnip
